Gene set: CRCGN008_HEPG2_24H:I22
Species: Homo sapiens
Database: Harmonizome dataset Carcinogenome Chemical Perturbation Carcinogenicity Signatures
Description: felbamate 2.52 um perturbation at 24 h in HEPG2 (Carcinogenome)
Set type: small molecule perturbation
Association: gene-small molecule perturbation associations by differential expression of gene following small molecule perturbation
Measurement: gene expression by L1000 assay

Increased expression (38):
- NUDT9 (nudix hydrolase 9)
- CHMP6 (charged multivesicular body protein 6)
- NR1H2 (nuclear receptor subfamily 1 group H member 2)
- PPARG (peroxisome proliferator activated receptor gamma)
- CARMIL1 (capping protein regulator and myosin 1 linker 1)
- AMDHD2 (amidohydrolase domain containing 2)
- INPP4B (inositol polyphosphate-4-phosphatase type II B)
- STIMATE (STIM activating enhancer)
- ABCC5 (ATP binding cassette subfamily C member 5)
- P4HTM (prolyl 4-hydroxylase, transmembrane)
- SSBP2 (single stranded DNA binding protein 2)
- TXNL4B (thioredoxin like 4B)
- NOSIP (nitric oxide synthase interacting protein)
- GPER1 (G protein-coupled estrogen receptor 1)
- LOC122526780 (uncharacterized LOC122526780)
- CHN1 (chimerin 1)
- SRC (SRC proto-oncogene, non-receptor tyrosine kinase)
- TIAM1 (TIAM Rac1 associated GEF 1)
- SOCS2 (suppressor of cytokine signaling 2)
- NFATC4 (nuclear factor of activated T cells 4)
- HSPA1A (heat shock protein family A (Hsp70) member 1A)
- RRAGA (Ras related GTP binding A)
- KIF20A (kinesin family member 20A)
- LPAR2 (lysophosphatidic acid receptor 2)
- GRWD1 (glutamate rich WD repeat containing 1)
- CDK20 (cyclin dependent kinase 20)
- FOXC1 (forkhead box C1)
- SCRN1 (secernin 1)
- CADPS2 (calcium dependent secretion activator 2)
- GNB1L (G protein subunit beta 1 like)
- CASP10 (caspase 10)
- AKAP12 (A-kinase anchoring protein 12)
- TBP (TATA-box binding protein)
- SOBP (sine oculis binding protein homolog)
- FOS (Fos proto-oncogene, AP-1 transcription factor subunit)
- BAMBI (BMP and activin membrane bound inhibitor)
- TMEM208 (transmembrane protein 208)
- EMC6 (ER membrane protein complex subunit 6)

Decreased expression (39):
HERPUD1, SLC35F2, IARS2, FAIM, FASTKD5, GDF15, HLA-DMA, GNAS, FGFR4, CLTB, ST6GALNAC2, CCNB1, LSM5, ZW10, HMG20B, SUPV3L1, S100A10, DDX3Y, CASP7, SCCPDH, ACAA1, PCK2, AZGP1, ATP5ME, APLP2,
FOXN2, WDR11, SLC26A3, MAP4K4, NDUFA1, ARHGAP25, KCTD9, NDUFS5, CES3, THAP12, ATRAID, SLC67A1, UGT2B17, DDX5
